Organism: Homo sapiens
Source: Harmonizome dataset NIBR DRUG-seq U2OS MoA Box Gene Expression Profiles
Set type: drug perturbation
Association: gene-drug perturbation associations by differential expression of gene following drug perturbation
Measurement: gene expression by RNA-seq

Increased expression (33):
- TIMM8B (translocase of inner mitochondrial membrane 8 homolog B)
- RPS28 (ribosomal protein S28)
- SRMS (src-related kinase lacking C-terminal regulatory tyrosine and N-terminal myristylation sites)
- LSM7 (LSM7 homolog, U6 small nuclear RNA and mRNA degradation associated)
- RPL18A (ribosomal protein L18a)
- COX8A (cytochrome c oxidase subunit 8A)
- MFAP2 (microfibril associated protein 2)
- BLVRB (biliverdin reductase B)
- PPP1CA (protein phosphatase 1 catalytic subunit alpha)
- HSPB1 (heat shock protein family B (small) member 1)
- NDUFA11 (NADH:ubiquinone oxidoreductase subunit A11)
- ELOB (elongin B)
- RPS15 (ribosomal protein S15)
- RPS5 (ribosomal protein S5)
- COX5B (cytochrome c oxidase subunit 5B)
- CDC20 (cell division cycle 20)
- RPL37A (ribosomal protein L37a)
- MDK (midkine)
- LAMTOR4 (late endosomal/lysosomal adaptor, MAPK and MTOR activator 4)
- PAFAH1B3 (platelet activating factor acetylhydrolase 1b catalytic subunit 3)
- LGALS1 (galectin 1)
- C12orf57 (chromosome 12 open reading frame 57)
- MYL6 (myosin light chain 6)
- UBC (ubiquitin C)
- SMIM29 (small integral membrane protein 29)
- NDUFB7 (NADH:ubiquinone oxidoreductase subunit B7)
- LAGE3 (L antigen family member 3)
- SPIDR (scaffold protein involved in DNA repair)
- S100A6 (S100 calcium binding protein A6)
- TIMP1 (TIMP metallopeptidase inhibitor 1)
- RPS11 (ribosomal protein S11)
- NT5C (5', 3'-nucleotidase, cytosolic)
- ISG15 (ISG15 ubiquitin like modifier)

Decreased expression (9):
- GXYLT2 (glucoside xylosyltransferase 2)
- LMBR1L (limb development membrane protein 1 like)
- SUPV3L1 (Suv3 like RNA helicase)
- MKRN2 (makorin ring finger protein 2)
- SNRPC (small nuclear ribonucleoprotein polypeptide C)
- TTF2 (transcription termination factor 2)
- PTPRA (protein tyrosine phosphatase receptor type A)
- RPL7 (ribosomal protein L7)
- CYB5A (cytochrome b5 type A)

Gene set: AD-83-MW95_0.01uM
Dose=0.01uM, Caffeine, Adenosine A2a receptor antagonist;Chitinase antagonist targeting ADORA2A, CHIA (Novartis, 2519)
Link: https://pubchem.ncbi.nlm.nih.gov/compound/2519
